TMEM145
Homo sapiens, Harmonizome dataset CM4AI KOLF21J CRISPRi Gene Perturbation Atlas

transmembrane protein 145.  (NCBI Entrez Gene Database, 284339)

Set type: gene perturbation
Association: gene-gene perturbation associations by differential expression of gene A following perturbation of gene B
Measurement: gene expression by RNA-seq

Increased expression (197):
PPEF2, ZEB2, PPBP, PGAM4, SHISA8, CABP4, SOAT2, PNPLA1, PLEK2, GSC, C6orf118, SMYD1, TMEM235, ACTR3C, RHOJ, SIM2, GUCY2F, B3GNT3, OR13G1, SLC9C2, IL26, CTSF, MYADML2, RSPO3, MS4A18,
NAPSA, NR1H4, GJA9, TAS2R3, SLC22A16, OCM2, SLC22A10, ACVRL1, KCNE4, LIPJ, RAB44, SACK1A, CXCL1, DICER1, DMRTC1B, C8orf48, SIRPB2, HORMAD1, ADH1B, FGL2, CA6, CAMP, GCKR, SPINT4, PRICKLE4,
ENTHD1, IGFL3, PI16, OR52H1, OR7C1, THPO, PROP1, RAX2, HBG2, CAPN9, CD300LF, PNLIPRP3, TRPC7, RCVRN, MCHR2, HAO2, SMIM42, H2BK1, SMIM35, CFAP157, CIROP, AJM1, PLAAT2, STYXL2, SPEM1,
TFF2, VCX3A, RGS21, TBX3, ARHGEF33, GZMM, NHLRC3, PTP4A1, SLPI, LRRC70, GPR85, IQCF1, PAPOLB, TREX2, FASTKD5, CSAG1, MOV10L1, ASIC5, TMEM119, SPMIP1, CD80, LRCOL1, A3GALT2, KRTAP5-10, MR1,
ERICH4, UBQLNL, MAMDC4, BTNL2, GABRD, OR3A1, TRPM8, RERGL, PXT1, ARMCX4, EPX, SLC17A8, DEFB110, ONECUT3, VNN1, SPATA31E1, QNG1, SLC4A1, OTOP3, ORM2, PHGR1, IGIP, GJB6, LAMB3, ADAM18,
ITGA10, HK3, MAB21L3, CGB7, ISLR, CYP26B1, HSPB9, COL6A5, UNCX, CHRNA1, C1orf185, ALLC, IRX5, NLRP8, NEUROD2, GPD1, MMRN1, NPR3, SPDEF, GRP, SMCO3, CCDC89, KRTAP5-9, NMUR2, MAS1,
CHRNB3, MYO16, NLRP6, IL17B, OR10G9, XCR1, SPNS3, LANCL3, IFNE, NXNL1, ANO6, AGK, LOC390937, NECTIN3, C19orf18, ZNF585A, SCFD2, KATNAL2, KLHDC7A, CNTD1, MAPRE1, MRPS2, PDE6A, GABPA, TPP2,
CCT6B, IGFBP6, MGARP, DGKA, SAMD1, ZDHHC9, ITFG1, NPDC1, FRMPD3, MAT2B, MTX3, NFATC2, TMEM213, METTL14, COX18, STXBP5, MAP3K3, EDC4, LAS1L, CPT2, TOB1, PLEKHH2

Decreased expression (101):
- NACAD (NAC alpha domain containing)
- CILP2 (cartilage intermediate layer protein 2)
- FCGR2A (Fc gamma receptor IIa)
- RAMP3 (receptor activity modifying protein 3)
- MYH15 (myosin heavy chain 15)
- DRICH1 (aspartate rich 1)
- PDE7B (phosphodiesterase 7B)
- MFAP5 (microfibril associated protein 5)
- F7 (coagulation factor VII)
- ASCL2 (achaete-scute family bHLH transcription factor 2)
- ZSCAN22 (zinc finger and SCAN domain containing 22)
- HCRTR1 (hypocretin receptor 1)
- TMEM121 (transmembrane protein 121)
- ALDH1A1 (aldehyde dehydrogenase 1 family member A1)
- HBZ (hemoglobin subunit zeta)
- TWIST1 (twist family bHLH transcription factor 1)
- FAM81B (family with sequence similarity 81 member B)
- CCDC82 (coiled-coil domain containing 82)
- GJB5 (gap junction protein beta 5)
- PGBDF (plakoglobin binding and degradation factor)
- CPHXL (cytoplasmic polyadenylated homeobox like)
- CPLANE2 (ciliogenesis and planar polarity effector complex subunit 2)
- NECTIN4 (nectin cell adhesion molecule 4)
- MPPED1 (metallophosphoesterase domain containing 1)
- GTSF1 (gametocyte specific factor 1)
- SCRT2 (scratch family transcriptional repressor 2)
- ANKRD42-DT (ANKRD42 divergent transcript)
- ZSWIM5 (zinc finger SWIM-type containing 5)
- TPBGL (trophoblast glycoprotein like)
- CARD18 (caspase recruitment domain family member 18)
- BSND (barttin CLCNK type accessory subunit beta)
- OR2A42 (olfactory receptor family 2 subfamily A member 42)
- EIF3CL (eukaryotic translation initiation factor 3 subunit C like)
- COL17A1 (collagen type XVII alpha 1 chain)
- NFKBIZ (NFKB inhibitor zeta)
- ABCB5 (ATP binding cassette subfamily B member 5)
- GRIN1 (glutamate ionotropic receptor NMDA type subunit 1)
- ZNF703 (zinc finger protein 703)
- RBFOX3 (RNA binding fox-1 homolog 3)
- C11orf16 (chromosome 11 open reading frame 16)
- LRRC24 (leucine rich repeat containing 24)
- SPATA6 (spermatogenesis associated 6)
- GABRR1 (gamma-aminobutyric acid type A receptor subunit rho1)
- DPH1 (diphthamide biosynthesis 1)
- MAN2B1 (mannosidase alpha class 2B member 1)
- POTEJ (POTE ankyrin domain family member J)
- ADRA2B (adrenoceptor alpha 2B)
- C5orf15 (chromosome 5 open reading frame 15)
- ERN2 (endoplasmic reticulum to nucleus signaling 2)
- CPQ (carboxypeptidase Q)
- SLC38A4 (solute carrier family 38 member 4)
- DPH5 (diphthamide biosynthesis 5)
- RPS6KA4 (ribosomal protein S6 kinase A4)
- ATM (ATM serine/threonine kinase)
- FOSL1 (FOS like 1, AP-1 transcription factor subunit)
- LAT (linker for activation of T cells)
- RBP2 (retinol binding protein 2)
- FAM234A (family with sequence similarity 234 member A)
- LHPP (phospholysine phosphohistidine inorganic pyrophosphate phosphatase)
- EID1 (EP300 interacting inhibitor of differentiation 1)
- ACSS1 (acyl-CoA synthetase short chain family member 1)
- ORC4 (origin recognition complex subunit 4)
- SDHAF1 (succinate dehydrogenase complex assembly factor 1)
- CERK (ceramide kinase)
- SGSH (N-sulfoglucosamine sulfohydrolase)
- ZNF217 (zinc finger protein 217)
- SETX (senataxin)
- HLA-DRA (major histocompatibility complex, class II, DR alpha)
- PARK7 (Parkinsonism associated deglycase)
- LZTS1 (leucine zipper tumor suppressor 1)
- CYP2F1 (cytochrome P450 family 2 subfamily F member 1)
- AGBL1 (AGBL carboxypeptidase 1)
- MRPL14 (mitochondrial ribosomal protein L14)
- STPG4 (sperm-tail PG-rich repeat containing 4)
- POLR2M (RNA polymerase II subunit M)
- PLA2G2A (phospholipase A2 group IIA)
- TOR1AIP2 (torsin 1A interacting protein 2)
- IMMP1L (inner mitochondrial membrane peptidase subunit 1)
- FAM228B (family with sequence similarity 228 member B)
- YIPF2 (Yip1 domain family member 2)
- HIVEP2 (HIVEP zinc finger 2)
- CCDC107 (coiled-coil domain containing 107)
- TMEM236 (transmembrane protein 236)
- ECE1 (endothelin converting enzyme 1)
- MSRB2 (methionine sulfoxide reductase B2)
- GCNT2 (glucosaminyl (N-acetyl) transferase 2 (I blood group))
- HOOK2 (hook microtubule tethering protein 2)
- SPTBN4 (spectrin beta, non-erythrocytic 4)
- BTBD18 (BTB domain containing 18)
- FAM161B (FAM161 centrosomal protein B)
- LIMA1 (LIM domain and actin binding 1)
- C19orf44 (chromosome 19 open reading frame 44)
- CDC25A (cell division cycle 25A)
- ZNF44 (zinc finger protein 44)
- PTCHD4 (patched domain containing 4)
- RUFY3 (RUN and FYVE domain containing 3)
- RFX8 (regulatory factor X8)
- XKR6 (XK related 6)
- ZNF222 (zinc finger protein 222)
- CAVIN1 (caveolae associated protein 1)
- TRAPPC10 (trafficking protein particle complex subunit 10)
